# BRD-K89399989

Organism: Homo sapiens
Source: Harmonizome dataset LINCS L1000 CMAP Chemical Perturbation Consensus Signatures
Set type: small molecule perturbation
Association: gene-small molecule associations by differential expression of gene following small molecule perturbation
Measurement: gene expression by L1000 assay

Increased expression (197):
KLK1, DNTT, CHP2, PCBP3, ISG15, HSD3B2, MINDY2, INTS13, AGPAT5, RASGRP2, AASS, CD300A, RUNDC3B, KBTBD11, SULT4A1, ST3GAL5, H1-0, LRRC19, PRR5L, PAIP2B, CYP46A1, ACSBG1, SLC25A37, IDH3A, AMD1,
ABHD6, SETD3, OAT, RSAD2, GATA6, SIRPB1, F2RL1, GNA12, PAWR, FER, SLC35D1, GCG, ABCB1, CHD1, PARM1, CYTH4, CHRNA5, PFKFB2, CPVL, OAS1, PTGDR2, TUBD1, PPP1R14D, UGT2A3, PLS1,
GRM3, IFI27, BCL11B, CDKN2A, SDHAF3, LILRA2, SLC9A2, CHRNA3, RBBP5, EXO1, CSDC2, CASP5, GIPC2, ACP1, GPR32, CWH43, CDC6, ISCA1, WASF3, RABEPK, IFI44L, CDX2, STRAP, SEPTIN6, ARHGEF10,
SGPP1, ARSF, ACE2, RGS19, SKP2, ENOX1, LARS1, IREB2, ATAD2, MS4A12, CA7, BRD7P3, TOP1, NHERF4, EFNB1, MACIR, ZG16, IFI6, GUCA2A, PKP2, MRPL36, BEST2, KCTD5, USP8, POLR1D,
PRDX2, STAT1, LCP1, CDH4, JMJD6, WDR76, MOAP1, MIR600HG, HHLA2, FHL1, SH3GL3, VPS13A, BBX, LCP2, TRAF3IP3, COQ2, ALAD, RIGI, PINLYP, TCFL5, DLD, TEX2, RPE, EML1, TBC1D31,
NUBPL, TIGAR, SREK1IP1, TXLNG, IQGAP2, PILRA, SSBP2, NDUFB3, NFE2L2, LTA4H, NAT8B, DIPK1A, MAP3K13, AKT3, GPR4, USP32, MZB1, CDHR2, SLC26A3, TMEM158, ADAM10, SLC25A17, ITPKA, CNNM4, OCRL,
PRIM2, PCDH9, JCAD, TRA2A, XRCC4, SLC25A3, CHST5, BOK, CCL11, IFFO1, NR5A2, GPC5, GNA11, AGTPBP1, CLCA1, ATP5F1C, EHD4, ATP8A1, C1QTNF3, LST1, MAPKBP1, SHQ1, JAM3, ARHGDIB, PPM1A,
TSLIG3A, ZC3H15, PPP3R1, SH3YL1, NPRL2, PTCD3, UNC5C, SMURF2, UCHL3, SLC31A1, OAS2, POLR3G, HSPA12A, SPARC, MIPEP, MCM10, ATOH1, RNASEH2B, MXRA7, SCAI, GRPEL1, CNOT7

Decreased expression (216):
TIMP1, KAT5, SPAG7, BCKDHA, WDR13, GPKOW, STAT6, ZNF282, PMF1, ARAF, CD63, DPP3, TFPI, FUZ, SNRNP35, PRAF2, ERCC5, TCF25, HOXB6, SLC9A8, MLPH, SQSTM1, NAA11, HARS2, MAP3K6,
PHF8, ABCF1, EIF2B5, HMGCL, EDC4, GTF2H4, RBM10, PIR, PTHLH, TCEA2, PRSS21, THBS3, LRP4, VOPP1, ZNF274, KALRN, DCPS, MAGED2, NUPR1, CLASRP, HOXB2, CFB, PLA1A, GBP2, HSD17B3,
SART1, MUC1, CCDC22, TOPBP1, PCBD1, IGFBP6, NNMT, C1QL1, CHERP, CYTH2, ELF3, DHX38, STEAP3, NSD1, LANCL2, SNX13, COG4, RABGGTA, TSC2, DHX8, CUL7, ABLIM3, HCFC1, F8, EGFR,
RRP8, HOXB5, SPATA20, INPPL1, BHLHE40, VPS52, ZNF532, CRTAP, WDR45, RELA, PDS5A, PRPF19, LRRC36, TPP1, PLP2, HABP2, FOXA1, C14orf93, AIP, RAB13, CEP250, MDK, PLEKHA6, ZXDC, ADH7,
PZP, SLPI, MED12, NELFE, TRPC4AP, CCL19, PSMB6, PRKAB1, COX7A1, TMEM39B, PIAS3, FLOT1, CFH, FTH1, AP1G2, PARL, PFDN5, TOR3A, NISCH, DNALI1, MACROD1, SGSM2, PTPRU, CXCL2, SOCS3,
ST7, BMERB1, AZGP1, PRCC, ANXA10, C5, TUBA3D, TAPBP, SF3B2, ACAN, TFF3, PLXNB1, CD226, TRIM27, CLK2, TNFRSF1B, DNASE1L1, STATH, RGL2, SLC35B1, MYO6, PARVB, ARHGEF2, KRT15, TINF2,
UFC1, TMPRSS4, DNMT1, FUS, NDUFS2, SERPINB5, VPS9D1, METTL25B, GYS2, ISYNA1, POGK, PLPP2, VWF, GSTK1, RMND5B, IL23A, C4BPA, VAMP4, GRIK2, DNM1, SFSWAP, ITGB8, OLIG2, ANP32B, SSRP1,
KEAP1, PLAAT1, MAP3K4, DDAH2, NFKB1, TNIP3, ACKR4, DDB2, CYP2C19, PRR14L, ABCA3, CCS, TCIRG1, POLR3C, ATPAF2, CHD3, AIM2, PSMB1, CYP1B1, ZNF587, NUBP1, ENO3, GANAB, CTC1, PTPN2,
PRAME, FLOT2, PRSS16, SPG7, STRA6, DDX43, FAM20B, ACP2, ZSCAN9, TIMELESS, SETDB1, CLEC4M, ZNF318, ZNF821, CP, WEE1
